BRD-K77480336_-666_HEPG2_6.0_h_10.0_um
Homo sapiens, Harmonizome dataset LINCS L1000 CMAP Signatures of Differentially Expressed Genes for Small Molecules

Set type: small molecule perturbation
Association: gene-small molecule associations by differential expression of gene following small molecule perturbation
Measurement: gene expression by L1000 assay

Increased expression (66):
- 1060P11.3
- AREG (amphiregulin)
- BASP1 (brain abundant membrane attached signal protein 1)
- BHLHE41 (basic helix-loop-helix family member e41)
- CCDC92 (coiled-coil domain containing 92)
- CCND2 (cyclin D2)
- CD52 (CD52 molecule)
- CDC42 (cell division cycle 42)
- CDH11 (cadherin 11)
- CDKN1A (cyclin dependent kinase inhibitor 1A)
- CDKN1B (cyclin dependent kinase inhibitor 1B)
- CHIC2 (cysteine rich hydrophobic domain 2)
- CITED2 (Cbp/p300 interacting transactivator with ED-rich tail 2)
- CRABP1 (cellular retinoic acid binding protein 1)
- CTSB (cathepsin B)
- CTSK (cathepsin K)
- CXCL12 (C-X-C motif chemokine ligand 12)
- DDB2 (damage specific DNA binding protein 2)
- EIF5A (eukaryotic translation initiation factor 5A)
- ENC1 (ectodermal-neural cortex 1)
- ERLIN2 (ER lipid raft associated 2)
- FAS (Fas cell surface death receptor)
- FDFT1 (farnesyl-diphosphate farnesyltransferase 1)
- FDXR (ferredoxin reductase)
- FOLR1 (folate receptor alpha)
- FTH1 (ferritin heavy chain 1)
- GABARAPL1 (GABA type A receptor associated protein like 1)
- GLTP (glycolipid transfer protein)
- GREM1 (gremlin 1, DAN family BMP antagonist)
- ICAM1 (intercellular adhesion molecule 1)
- INPP1 (inositol polyphosphate-1-phosphatase)
- JUN (Jun proto-oncogene, AP-1 transcription factor subunit)
- KIAA0753 (KIAA0753)
- KRT14 (keratin 14)
- LAMP1 (lysosome associated membrane protein 1)
- LDLR (low density lipoprotein receptor)
- MAF (MAF bZIP transcription factor)
- MAFB (MAF bZIP transcription factor B)
- MAP1LC3B (microtubule associated protein 1 light chain 3 beta)
- MAPKAPK5 (MAPK activated protein kinase 5)
- MICALL1 (MICAL like 1)
- MSMO1 (methylsterol monooxygenase 1)
- MT1X (metallothionein 1X)
- NEU1 (neuraminidase 1)
- NINJ1 (ninjurin 1)
- NPC2 (NPC intracellular cholesterol transporter 2)
- NRIP1 (nuclear receptor interacting protein 1)
- PEG3 (paternally expressed 3)
- PHF1 (PHD finger protein 1)
- PHLDA1 (pleckstrin homology like domain family A member 1)
- PLSCR3 (phospholipid scramblase 3)
- RAB11FIP1 (RAB11 family interacting protein 1)
- SATB1 (SATB homeobox 1)
- SCPEP1 (serine carboxypeptidase 1)
- SESN1 (sestrin 1)
- SLC2A3 (solute carrier family 2 member 3)
- SNAPC1 (small nuclear RNA activating complex polypeptide 1)
- SQSTM1 (sequestosome 1)
- TIGAR (TP53 induced glycolysis regulatory phosphatase)
- TNFAIP2 (TNF alpha induced protein 2)
- TNFRSF10B (TNF receptor superfamily member 10b)
- TOB1 (transducer of ERBB2, 1)
- TP63 (tumor protein p63)
- VCAN (versican)
- ZMAT3 (zinc finger matrin-type 3)
- ZNF185 (zinc finger protein 185 with LIM domain)

Decreased expression (28):
REEP1, POLD4, RTN1, MTSS1, NEDD9, ADH1B, SERPINA3, PWP1, CFB, KIF20A, HMGCS2, CHAC1, MAGEA12, PLA2G2A, BZW2, PTGS1, MAGEA3, PRAME, CD47, TSPAN7, GRIA2, FABP7, TGFBI, MAGEA6, CCND1,
GDPD5, AGT, IDH2
